# MGAT5

Organism: Homo sapiens
Source: CM4AI KOLF21J CRISPRi Gene Perturbation Atlas, Harmonizome

Up-regulated genes (285):
ABCA10, ABHD12, ACADL, ACADS, ACTL10, ADAMTSL5, ADGRG1, ADGRG7, ADTRP, AFF3, AHSG, ALK, AOC3, APOM, ARHGDIG, ARVCF, ASCL1, ASXL2, ATP10B, B3GNT3, BBS7, BEST2, BIN2, C1QL3, C1QTNF3,
C3orf80, C5AR2, CA6, CABP4, CACNG1, CAND1, CAPN9, CARD18, CBY2, CCDC78, CCL15, CCPG1, CD19, CDK14, CDKN2D, CDS2, CENPA, CFAP251, CFAP58, CFAP97D1, CFB, CLC, CLCNKB, COL20A1, COL9A3,
CPB1, CRISP2, CRYGB, CST11, CST7, CTAGE15, CTH, CUEDC1, CXCR4, CYB5D1, CYP27B1, CYP2E1, CYP3A43, DAAM2, DACH1, DAW1, DEFB131B, DELE1, DHH, DIS3, DMRT3, DNAAF11, DNAH12, DNAI2, DNHD1,
DOCK6, DUOX2, EBI3, EIF2AK3, ELAVL4, ELFN2, EMP1, EOLA1, F7, FAM193A, FAM86B2, FBN3, FEM1C, FIBIN, FOXA2, FYB1, GABRA4, GAGE10, GAS2L1, GDF9, GDNF, GJD2, GOLGA6C, GOLGA8T, GPR176,
GPR68, GPRASP1, GRM6, GSTM5, GSTT2B, H2BC10, H4C4, HBM, HCRT, HDAC11, HES2, HHATL, HIC1, HLX, HS1BP3, HSBP1L1, IL12A, ILDR2, ITGAM, ITPKA, KASH5, KCNJ15, KCNK6, KIAA0930, KISS1,
KLF1, KLHL28, KLRF1, KNG1, KRTAP5-5, LAIR1, LAMB4, LDHAL6A, LHX2, LMO2, LOC124900467, LRP11, LRRC17, LRRC63, LRRD1, LRRK2, LRRN4CL, LTC4S, LY6H, MAGIX, MAPK11, MATCAP2, MBTD1, MDFIC, MEOX2,
MEPE, METTL21C, MGMT, MGP, MNAT1, MORN5, MOS, MS4A8, MUCL3, MYBPHL, MYOG, MYOM3, MYPOP, NAA11, NANOS3, NARF, NIPAL4, NLRC3, NLRP3, NMBR, NOS1AP, NSUN2, NT5C1A, NYX, OAZ3,
OIT3, OR10A6, OR14A2, OR2A14, OR2A5, OR5V1, OR7D2, OTX1, OVOL1, OVOL3, PCDHGA11, PCOLCE, PDE6A, PENK, PIK3IP1, PIM1, PITX2, PIWIL1, PLA2G10, PLEKHG7, PNMA8C, PPM1L, PPP6C, PRAP1, PRDM16,
PROZ, PRR19, PRR23C, PRSS21, RAMP3, RASGRP3, ROBO4, RSAD2, RUFY4, RUMY1, S100G, SCN2B, SEC63, SEPTIN12, SERTAD1, SH2D6, SH3TC1, SIGLEC11, SLC10A3, SLC10A5, SLC2A11, SLC31A2, SLC34A2, SLC38A9, SLC5A3,
SLC6A18, SLCO2B1, SMAD7, SORBS2, SOX30, SP100, SPACDR, SPDYC, SPDYE6, SPINK2, SPINK9, SPX, SRL, SRSF2, SSR1, STARD6, SULF1, TAF4B, TBC1D1, TBC1D28, TBCE, TDRD9, TENM1, THRSP, TIGD2,
TM4SF4, TMEM151A, TMEM255A, TMEM260, TMEM40, TMPRSS11A, TMPRSS15, TNFRSF17, TNFRSF19, TNNI1, TNS2, TOPAZ1, TRAPPC5, TRIM16, TRIM17, TRIM60, TRPM8, TTBK1, TUBB8, UBL7, UNC13B, VCAN, VN1R1, VRK3, VWA5B2,
WDR87, WFDC8, YIPF7, ZMAT5, ZNF230, ZNF436, ZNF44, ZNF839, ZNFX1, ZSCAN22
